# BRD-K53706972

Organism: Homo sapiens
Source: Harmonizome dataset LINCS L1000 CMAP Chemical Perturbation Consensus Signatures
Set type: small molecule perturbation
Association: gene-small molecule associations by differential expression of gene following small molecule perturbation
Measurement: gene expression by L1000 assay

Increased expression (217):
C1orf35, BID, SLC31A2, PCDHGB4, TLR8, MTAP, B4GALT2, CKMT2, MACROH2A2, SCUBE2, SPDEF, CASS4, ARHGAP44, RS1, SIRPA, TRPV6, CORT, PEX2, ATP6V0B, DLGAP5, PRKCE, NEK3, QRSL1, EEF1A2, ENPP1,
PPP1R17, SSTR4, RAB15, SLC7A4, ADIRF, KRT36, LINC01587, GFM1, NXPH3, CINP, PIK3R5, SLC29A3, ETFA, TNNC1, PILRA, TCL1A, FLNA, SMARCA5, MRM2, LRCH4, GRK3, CNKSR2, PDAP1, AEN, CRLF2,
CHMP6, GRP, HCG9, ZC3H13, CCK, ADAM29, PLPPR3, HK3, CBX6, ILF2, MNMIP1, CYP4F11, TRNAU1AP, XPNPEP1, MYB, KHDRBS1, CACNG3, PSMC1, WNT5B, NCF2, GJA3, CSTA, GABBR2, CALCR, NCF4,
SAE1, VTCN1, COASY, PLPPR2, U2AF1, GTF3C5, TSPO2, IFNW1, PPP1R3C, NIT1, SPINT3, TSGA10, CNN2, CHAF1B, HRK, DOK3, JMJD4, NADK, SLC17A7, AP5S1, THOP1, WDR62, WDR41, PDLIM7, ZBTB48,
MRPL18, MPPED1, FGGY, ADISSP, SMARCC1, POLDIP2, PHKG2, PLEKHA2, PSMB7, CD300C, HMGB1, CLMN, MPO, FABP6, GPR87, EDN2, CHIT1, AARSD1, EXOSC7, ANAPC1, COMP, HSD17B1, LILRB2, RNASEL, GNAI2,
JAG2, ELAVL1, ONECUT1, FBXO41, ALCAM, NECTIN1, SIGLEC5, FCRL2, LOXL1, CAV3, MYO5A, PYCR3, ABCA4, FGFR3, JAK2, INPP5D, SAP18, CAMK2A, RFX1, HILPDA, FGR, TCOF1, MME, PAK4, PADI2,
ACR, ADPGK, PTTG1IP, ARF5, TMED3, SFPQ, CLDN8, CNTFR, GSTM5, COL10A1, ARL6IP4, GPR22, RFPL2, APOBR, KCNJ6, SLC1A2, CBFA2T3, C10orf95, NRBP1, CDK5RAP2, HSPB7, LDB3, MGAT1, SEMA6B, MIS18BP1,
EMX1, PPDPF, TCP1, RNF126, SRF, PITX3, CTDP1, TMED9, BICD2, H1-2, VAV1, CDT1, ADGRE1, MAD2L1BP, PTPRU, FCGRT, KRT83, NCS1, HCK, CSDE1, ATOSB, ITIH3, OSTF1, STARD7, IGLL1,
SPOCK3, LILRA3, KRT5, PRAMEF11, TSSK1B, AQP8, CASK, KRI1, RXRA, DLGAP2, IL10RB, VAPB, JPT2, PACS1, TACR3, ZFP36L1, PMS2P4

Decreased expression (214):
FYN, TPCN1, SCG5, PRPSAP2, HIF1A, MTRR, SUPT7L, GLRB, CD34, MAF, RNGTT, IL6ST, CRTAP, ARGLU1, RPL23AP32, MOSPD2, MYO6, KAT2B, RBPMS, MAN2A1, KLK12, RFTN1, BCL2, SPSB1, USP32P2,
SNCAIP, AGAP1, THSD7A, MMP2, LBH, DDR2, LEPROTL1, PAIP1, ITGA9, STXBP1, KCTD12, CHRNA9, UBAP1, ANK2, ABLIM1, C1S, ARHGEF12, ENO2, CREB5, ZBTB38, BCL3, NRIP1, PRKACG, ADGRL4, SLC5A1,
MAN1C1, SGMS1, PTPRE, TPP1, RAP1GAP, SAMD4A, ME1, TOX, MBIP, SPRY4, PAEP, OGT, PLPP3, PRKCQ, BLTP1, NMNAT2, FN1, MAGI2, TEK, ATP8A1, KLHL20, CD207, CLCN3, UBE2L6, ITM2B,
ACOX2, NACA4P, CRY1, LUC7L3, GRK5, CPM, SSBP2, PAM, ARID4B, DPP4, EEIG1, DUSP5, GRB10, ADGRF5, USP48, PTPN11, OSBPL1A, PSG9, TRIO, DNAJB6, DUSP6, RAD17, GALNT7, SUCLG1, G6PC2,
NME7, DNAJC24, TNS2, ICAM1, KRT38, STAT6, PCSK1, SNX24, PIK3C3, ITGAV, TRPA1, ANKRD49, FAM13A, TBC1D19, SEC24A, SPATS2, GFPT2, JMJD1C, SERPINB1, ARHGEF2, ROR1, PCNX4, PAQR3, DDX5, MINDY1,
COL1A1, ZCCHC8, SLC30A5, CDYL, METTL17, TIPARP, TEFM, TRIM9, CDK17, IGFBP7, CLDND1, ATP2B4, OLFML3, SALL1, KDR, SKIC3, LPIN1, MACF1, SULT1C2, NCKAP1, HES1, BDKRB1, CCSER2, EEA1, CROCCP3,
CRYBG3, JADE1, LGALS8, RNMT, LIF, CAPRIN2, DDX39A, SEMA6D, TPST1, PIGK, SYNE1, DCC, MDFIC, ZMIZ1, CD3E, LETMD1, DNAJC10, CA11, TBC1D12, EBF2, MAFF, EXOC7, RNF220, KHDRBS3, COG7,
TRAF1, PTP4A3, ANKRD28, TPST2, MYCT1, ZNF318, DDX11, IL1RAP, PROS1, PHC2, ATG2B, KLK13, DOCK9, CLIP1, DYRK3, TLE1, RPH3AL, UNC13B, RNF19B, TTC13, TBX6, NR2C1, SNX4, GEM, NDUFAF4,
MYO7A, ECM1, WAS, CHGA, ARHGAP5, RBM48, B4GALT4, BBS9, METTL4, ATP2B1, M6PR, ADAMTS1, GNG12, BMP2
